Gene list: estradiol GSE46856 mcf7:355
Species: Homo sapiens
Database: Enrichr library MCF7 Perturbations from GEO
Study: GSE46856
Set type: genes differentially expressed in MCF7 cells after a perturbation
Resource: http://www.ncbi.nlm.nih.gov/geo/

Up-regulated or higher (389):
ABCE1, ABHD2, ADAMTS9, ADCY1, ADCY3, ADORA1, ADRB1, AEN, AGPAT5, AGR2, AGR3, AIMP2, AKAP1, ALDH1B1, ALKBH2, AMD1, AMPD2, AMZ1, ANKH, AREG, ASCL2, ASPHD1, ATAD3A, ATAD3B, ATP11A,
B3GALNT1, B3GNT3, BEGAIN, BMP6, BOP1, BRIX1, BYSL, C12orf60, C1orf226, C6orf141, CA12, CA2, CAD, CALCR, CARD10, CCDC85B, CCDC86, CD44, CDC25A, CDC42EP1, CDC42EP2, CDCA7, CDKL1, CDT1, CELSR2,
CGAS, CHCHD4, CHDH, CHEK2, CHST8, CISH, CITED1, CITED4, COL12A1, CSPP1, CTU2, CXCL12, CXXC5, DCAF13, DCLRE1B, DDX10, DDX21, DDX56, DEPTOR, DHODH, DHX33, DHX37, DIMT1, DKC1, DOK1,
DPH2, DSCC1, DTL, DUS3L, E2F2, ECE2, EEF1AKMT3, EEIG1, EGR3, ELOVL2, ENTR1, EXOSC2, EXOSC5, F12, FABP5, FAM111B, FAM234B, FAM86B2, FARSA, FASTKD1, FJX1, FKBP4, FLJ45684, FLNB, FMN1,
FOXC1, FUT4, GAB2, GADD45B, GART, GEMIN4, GEMIN5, GINS3, GLA, GPATCH4, GPR68, GREB1, GRWD1, GTPBP3, GTPBP4, HCK, HEG1, HEY2, HPDL, HSD11B2, HSPB8, IFITM10, IFRD2, IGFBP4, IL17RB,
IL4I1, IRX2, JAK2, KAZN, KCNF1, KCNK5, KCNK6, KHK, KRT13, KRT15, KRTAP10-2, LAIR1, LAMA3, LARGE1, LHX4, LOC100130476, LOC400768, LOC729680, LOXL3, LOXL4, LRFN1, LRFN4, LRIG1, LRP8, LTV1,
LYAR, LYSMD2, LYZL1, MAD2L1, MAGEA6, MAK16, MAMLD1, MANEAL, MAP6D1, MAPT, MBOAT1, MCM10, MCM2, MCM3, MCM6, MCM7, MDN1, METTL1, METTL8, MLKL, MMS22L, MOCOS, MON1A, MREG, MRM1,
MRTO4, MTFP1, MTHFD1L, MYB, MYBBP1A, MYBL1, MYC, MYO3A, NAA15, NAT10, NBPF22P, NDUFAF2, NDUFAF4, NETO2, NHERF1, NKAIN1, NLE1, NLN, NOC3L, NOL6, NOLC1, NOM1, NOP16, NOP2, NOP56,
NOP58, NPY1R, NR2C2AP, NR4A3, NR5A2, NRIP1, NUDCD1, NUFIP1, NUP35, NXNL2, NXT1, OGFOD1, OR10J5, OR2M7, ORC1, ORC6, OVOL2, PAK1IP1, PALB2, PAQR4, PCOLCE2, PCYOX1L, PDCD11, PDCD2L, PDSS1,
PDXP, PEX11A, PGR, PIGW, PIM1, PKIB, PLAC1, PLD6, PLOD2, PM20D2, PMAIP1, PMM2, PNO1, PNPT1, POC1B, PODXL, POGLUT1, POLR1B, POLR1G, POLR3G, POLR3H, POP1, PPAN, PPARGC1B, PPAT,
PPIF, PPRC1, PRDM12, PRIM1, PRSS23, PTGES, PUM3, PUS1, PUS7, PYCR3, QSOX2, QTRT2, RAB30, RAB31, RAI14, RAMP3, RAPGEFL1, RARA, RASGRP1, RBM24, RERG, RET, RHPN2, RIBC2, RIOK1,
RLN2, RNF150, RPF2, RPP40, RRP1, RRP12, RRP15, RRP1B, RRP9, RRS1, RUBCNL, RUVBL1, SCFD2, SEC14L2, SEH1L, SFXN2, SGK1, SGK3, SHH, SIX3, SKP2, SLBP, SLC16A6, SLC19A1, SLC1A1,
SLC1A5, SLC22A4, SLC22A5, SLC24A3, SLC25A22, SLC25A24, SLC26A2, SLC27A2, SLC29A1, SLC2A8, SLC3A2, SLC46A1, SLC47A1, SLC5A12, SLC7A1, SLC7A5, SLCO4A1, SLITRK4, SLX9, SOX3, SRFBP1, SRM, SRPRB, SRSF1, SRSF7,
ST8SIA6, STC2, SYBU, SYNDIG1, SYT12, SYTL4, SYTL5, TAS2R31, TFAP2C, TFB2M, TFF1, TFF2, TFRC, TGM2, THNSL1, THSD4, TIAM1, TIMM8A, TIPARP, TIPIN, TLCD3A, TMEM120B, TMEM164, TOX2, TPD52L1,
TRAP1, TRIM14, TRMT1, TRMT6, TRMT61A, TSEN2, TTC27, TWNK, UCK2, UHRF1, UNG, URB2, USP31, UTP14A, UTP18, UTP20, UTP4, VGF, VXN, WDR12, WDR3, WDR35, WDR43, WDR46, WDR75,
WDR77, WDR81, WWC1, XBP1, ZNF121, ZNF239, ZNF367, ZNF462, ZNF485, ZNF552, ZNF703, ZNHIT6, ZNRF3, ZP3

Down-regulated or lower (211):
ABCA1, ABCB7, ABCC5, ABHD4, ACAA2, ACSS3, ADCY5, AHRR, AKIRIN2, ALDH1A3, AMIGO2, ANKRA2, ANKRD35, ARHGAP12, ARHGAP20, ARHGEF37, B3GALT4, B3GNT5, BAHCC1, BASP1, BCL9L, BIK, BMF, BTG2, CAPN5,
CASP9, CAST, CCDC120, CCDC28A, CCDC68, CCDC82, CCNG2, CDH3, CDK6, CDKL5, CDKN2B, CDYL2, CFL1, CHRM1, CLIP1, COBLL1, CTNND2, CYP1A1, CYRIA, DBP, DDIT4, DENND11, DEPP1, DHRS3, DMRTA1,
DRAM1, DYRK1B, EFCAB3, EFNA1, EFNB2, ELF3, EPAS1, EPB41L4A, EPB41L5, EPN3, ERBB4, FAM110C, FAM161B, FAM171B, FAM174B, FAM32A, FBXO32, FZD2, GABARAPL1, GARRE1, GRAMD1A, GRHL3, GTF2IRD1, HBP1, HCAR1,
HCAR3, HES1, HEY1, HILPDA, IFIT1, IGDCC3, IGFBP3, ING4, IRAG1, KAT2B, KCNJ3, KCNJ8, KDM4A, KDR, KHNYN, KIAA0513, KITLG, KLF12, KLHL24, KRT80, LGALS8, LHFPL2, LIMA1, LIPH, LIPN,
LMCD1, LNX1, LOC100507507, LOC283070, LRATD1, LRATD2, LYN, LYPD3, LYPD6B, MALL, MARCKS, MARF1, MBD5, MEF2C, MMP14, MSX2P1, MXD4, MYO1B, NCOA3, NDRG1, NOTCH3, NRP1, NTN4, NUDT7, OR1F1,
OTULINL, PALM3, PARP8, PCDH9, PIK3R3, PLEKHA2, PLEKHF2, PLEKHH2, PLK2, PNRC1, PP14571, PPA2, PPP1R3C, PRICKLE1, PRKCH, PRSS8, PSCA, PSD3, PTGER4, PWWP3B, RAB27B, RARG, RASD1, RDX, RIT1,
RNASEL, RND1, RND3, RNF144B, RNF43, RPRM, RTL5, S100A5, S100A8, S1PR3, SACK1B, SALL2, SALL4, SEC31B, SEMA5A, SERPINB1, SH2D4A, SIDT1, SIK1, SLC2A10, SLC31A2, SMAD3, SOX2, SPINT1, SPIRE2,
SPRY1, ST3GAL1, ST8SIA4, STON1, STON1-GTF2A1L, SYCN, SYTL2, TBC1D21, TCF7L1, TCP11L2, TGFB3, TMEM139, TMEM150C, TMEM45B, TMPRSS2, TMPRSS6, TMTC2, TNFRSF1A, TNS3, TP53INP1, TP53INP2, TPPP, TRERF1, TRIM16L, TSC22D1,
TSC22D3, TSPAN12, UBL3, VEGFC, WNT11, XYLT2, YPEL2, YPEL3, ZBTB48, ZDHHC7, ZFYVE1
